Gene set: 4-P-PDOT
Species: Homo sapiens
Database: Enrichr library LINCS L1000 Chem Pert Consensus Sigs
Set type: genes differentially expressed after treatment with a drug or compound
Resource: https://maayanlab.cloud/sigcom-lincs/#/Download

Up-regulated or higher (247):
PLA1A, CRP, MAN1C1, F12, SMARCA2, NRN1, NDUFV2, FBLN1, ANO1, ACKR3, ST18, RNASE1, MACROD1, ENPP4, CFB, ADCY1, CFI, AREG, EFHD1, LEPR, DUSP6, DDR2, TCIRG1, OLFM4, TFPI,
CFH, HABP2, EPCAM, B4GALT5, IGFBP6, RRBP1, HAS2, HS3ST1, FGFR1, CRABP2, ATMIN, EGR2, GGA2, AQP1, ANXA4, UCP2, MAF, PDGFRA, CXCL6, IL1R1, EYA1, LY75, NES, LTF, COL6A2,
STAT6, WLS, SELENOP, MSRA, ELOVL6, PLPPR1, PSMC6, RBPJ, PFDN5, PIR, RAB33A, NTRK2, COX7A1, GPNMB, LBP, IGFBP2, SELENBP1, NT5E, S100A6, EPHX1, HNMT, ABCG1, FABP4, WFDC2, LTBP3,
CHI3L1, SACM1L, MGLL, S100A9, SPAG7, SCD5, APMAP, GALNT11, TRPS1, KLHDC2, CCL19, HMGCR, KAZN, IRF2, IL13RA2, GSDMB, TMX4, DUSP4, PRKAR1A, CXCL13, MAP3K5, ELAC2, LGALS8, KRT23, UAP1,
SERPINA3, FTH1, F5, TRIM44, CXCL8, QSOX1, SNAI2, TERF2IP, ARMCX6, PTGS2, APOD, BCHE, SRPX, RCAN2, C5, CYP2E1, AZGP1, PVALB, GAS1, INHBB, TIMP4, ABCA5, PHLDA2, HOMER1, GABRP,
PLOD2, TDO2, CLEC3B, EIF4A2, HMGN4, MINK1, ACSL1, CFHR2, PBX1, CABIN1, ZIC1, SLC35A1, ERLIN1, APOH, LAPTM4B, TNC, SERPINE2, CAMSAP2, CHRDL1, SLC11A2, VTCN1, MUC1, TSN, VEGFA, PTHLH,
PLAAT1, ARMCX2, E2F3, GSTT1, S100A8, SERPINB5, TF, EML3, ENC1, CRTAP, PCOLCE2, SIX2, PHLDA1, MET, ARFIP1, SEMA3C, LGMN, APOB, DGKA, GBP2, PRAME, PDZRN3, MLPH, NAV2, NMU,
GOLM1, TWIST1, NAB1, IGFBP1, MID1IP1, CTSO, NUP50, PRSS21, POLR2A, SNX13, NNMT, EGR3, TACSTD2, DLX5, KRT15, PTGIS, VEGFC, SLCO1B3, HBB, KRT5, COL3A1, PSMD5, PCOLCE, COL6A3, SERPING1,
KDM5D, LUM, VTN, RND3, CXCL2, BICC1, MDK, GSDME, ARL4A, GRB14, APP, PDGFC, KRT17, CFD, SEC24C, TMT1A, ARG1, COL1A1, HP, SLPI, COL6A1, DCN, MMP19, COL1A2, ARNT2,
AGTR1, CD248, DSP, C9, FZD10, ICA1, AMIGO2, LCN2, IGFBP4, DLK1, KRT14, TFAP2A, SLC20A1, SP3, NCALD, MT1M, CYP1B1, PHKA1, C1R, SYNM, GHR, ALB

Down-regulated or lower (245):
ABCB1, ACAT1, ACE2, ACLY, ACOT9, ACP1, AGTPBP1, AIF1, ALDH2, ALOX15B, ANXA5, AP1S2, AQP4, ARHGDIB, ARHGEF10, ASPN, ATF4, AXL, AZIN1, B3GNT2, BAG3, BSG, C1QTNF3, CANX, CAPN9,
CARD8, CAST, CAVIN2, CCDC86, CCNG1, CD86, CD93, CD99, CDH6, CDKN2A, CLIC4, CNN3, CPVL, CRH, CSNK1A1, CTNNAL1, CTNND1, CTSE, CTSS, CX3CR1, CXADR, CXCL10, CYB5A, CYBA, CYBB,
CYP46A1, DAPK1, DHCR24, DHRS2, DNAJC6, DNTT, DUSP1, EIF2S3, EIF5, EIF5A, ELP1, ERG, F2RL1, FABP5, FABP7, FAM216A, FANCL, FAR2, FCER1G, FDX1, FGL2, FHL1, FKBP11, FOLR1, FOS,
FRY, FZD4, GADD45B, GATA2, GATA6, GLIPR1, GLRX3, GLUD2, GM2A, GMDS, GNAQ, GNAS, GPRC5A, GSTM2, HDGFL3, HERPUD1, HLA-DPA1, HLA-DQA1, HLA-DRA, HLA-DRB1, HSPA4, HSPA9, IFI27, IFI30, IFI44L,
IFI6, IFIH1, IFIT1, IFIT3, IFITM1, IFITM3, IFRD2, IRF8, IRS2, ISG15, ITGA6, JAM3, JPT1, KBTBD11, LAPTM5, LCP1, LGALS1, LILRA2, LST1, LTA4H, LY6D, LY86, LYZ, MAB21L2, MAFB,
MAGEA4, ME2, MELK, MICAL2, MKNK2, MMP11, MOAP1, MRPL23, MRPL33, MRPL42, MRPL57, MRPS12, MRPS16, MS4A6A, MSLN, MX1, MX2, MYH9, MYL9, MYO5C, MZB1, NDC1, NDRG4, NDUFA7, NEFM,
NME4, NPY, NQO2, NUTF2, OAS1, OAS2, OAS3, OAZ1, OLFML2A, OSER1, OSTF1, OXA1L, PADI2, PALLD, PAWR, PCLAF, PDE4D, PDLIM4, PDSS1, PGF, PLIN3, PLN, PNMA2, POLR2J2, PON2,
PPM1A, PPP4R3A, PRDX2, PRDX6, PRKAR2B, PRKCA, PRMT1, PTER, PUDP, RAB20, RAB32, RABEPK, RCBTB2, RFC2, RGS5, RHOB, RHOH, RPL36, RSAD2, RSL1D1, S100A10, S100P, SAMD4A, SAMHD1, SAT1,
SATB2, SCG2, SERPINA1, SLC16A1, SLC35F2, SLC39A4, SNCA, SORL1, SPON1, SPP1, SPTBN1, SRSF1, SRSF10, STARD13, STT3A, TBC1D9B, TESC, TGFBI, TIGAR, TIMM13, TKT, TMEM158, TMEM230, TNFSF10, TOMM22,
TOP1, TSPAN12, TSPAN6, TSPAN7, TUBB2A, TYROBP, UBE2G2, UBE2H, UGT2A3, VCL, VDAC1, XAF1, XPO7, YBX3, YIPF5, YME1L1, ZBTB35, ZC3H4, ZNF207, ZNF91
